Organism: Homo sapiens
Source: Harmonizome dataset CM4AI KOLF21J CRISPRi Gene Perturbation Atlas
Set type: gene perturbation
Association: gene-gene perturbation associations by differential expression of gene A following perturbation of gene B
Measurement: gene expression by RNA-seq

Increased expression (232):
LILRA6, PDE7B, PAX7, APOA2, SCNN1G, FLI1, BRINP3, AVPR2, BSX, PPIAL4G, PROB1, TM4SF1, TM4SF4, PDE6C, SCG2, LRRC8E, SLC46A3, NANOS3, AKR1C2, ADRB2, CD163, MILR1, CD68, CD69, TMEM121,
RNASE1, CHTF8, RDH16, NRGN, ASCL5, POPDC2, GGN, CDCP2, ANGPTL6, EMCN, CYP4A22, C12orf42, LEMD3, GNRH1, MUC20, ATOH7, LGALS9, TSHZ1, CPNE8-AS1, KLLN, ETV2, MSANTD1, PIGZ, LOC124906010, DUSP8,
RD3, SAG, UGT2B4, VSIG8, MLANA, LTF, ROPN1, GDF9, SPI1, CLDN16, SQOR, SERTM2, LY6L, CPHXL, GPRASP3, SMIM38, CFAP65, H3-5, GPAT3, TLE7, LRRC73, PLB1, UTS2, PCDHB11, ARL5C,
PCDHA2, ACTL8, IZUMO4, DNMT3L, FRMD7, TBX21, SLC22A16, NXPE4, ERVFRD-1, CATSPER4, MS4A13, PRR18, C1QL2, CFAP45, ARNT, C1orf162, GGACT, OR11A1, PTP4A1, GPR6, EGR3, CTRB1, RGS4, CCL27, IL17REL,
PRAC1, EBF2, TFAP2A, TRIM7, LOXHD1, PCDHGB1, GBA3, KRT15, ANKRD53, LGALS14, MAGEB17, ZMYND10, RGS11, CEBPE, SOSTDC1, FBXO47, UNCX, CYP24A1, LY96, CD200R1, OR52K1, KRT3, F2RL2, TDRD10, GOLGA6B,
B4GALNT1, DLX3, KAZALD1, GPR61, CTSO, EHF, DMTN, HEPN1, SLC17A3, TRPM2, LAMP5, SEBOX, COL22A1, KCNJ15, FGF16, FGF18, SULT1C3, PIK3R6, BPIFC, GALNTL5, ST18, AGBL4, APOL1, RIIAD1, VMO1,
SRD5A2, DEFB134, AOC3, KCNA2, AGR3, EPX, PPP1R27, LAMB3, DDX4, ADGRF4, ADGRF5, MSMP, DAND5, MST1, POTEF, TBC1D26, WDR20, SRSF9, AGA-DT, CREG2, SLC1A6, SLC25A35, PSMC6, TUBG1, ICA1,
ANKRD54, CELSR2, NDC80, FCF1, ALDOA, LINGO3, CD300A, KIF19, PCDHB10, ABCD1, ELOC, IFNAR2, DENND11, MOGAT3, NHLH1, ANO3, STKLD1, PDZRN4, PADI3, H3C12, NYX, DUS1L, HNRNPA2B1, UBE2M, ZNF599,
SCN10A, RAD23A, MRPS27, ZNF292, CA5B, GTF2F2, SDR39U1, HSCB, CIP2A, PLA2G7, GOSR1, IL7, KIAA1671, NCOA4, UPF2, WDFY1, RFX2, TUT1, CBLB, TUBB, DYNC1I1, ELP6, TTK, TSC22D1, VSTM2L,
CBLN1, SLC17A7, MEI1, KCNK13, CBR3, IAPP, HNRNPD

Decreased expression (133):
TNFSF13, NRG4, CD101, OR2A25, CAPN13, TRAF3IP3, MLLT3, CFAP99, FES, DNAJC7, SLC22A25, S1PR5, STAB2, GRM2, VENTX, AKAP5, SLC15A5, LRRC55, RGPD1, FREM3, AOX1, NOXO1, BRICD5, PON1, MYO7A,
ZFP36L2, JOSD2, LHCGR, RND1, SLA2, PLPPR4, PLA2G2C, AMOTL1, SMIM36, NOX4, CNR1, TMEM196, RBM46, BTBD9, CEND1, BATF3, ART3, RNF112, MYH15, TMEM255A, COL9A2, RHBDL1, EXTL1, TRAPPC12, LMOD3,
GOLT1B, ZNF264, CCDC85C, CACNG6, GTF2H2, NOA1, TMX4, WNK2, TGFBR3L, NR6A1, ST3GAL3, SPDYE18, STK38L, RNASE4, PDZD4, CHAC2, SRGAP2, RCAN2, OAF, GPA33, ZNF578, SEMA3F, TDRD1, DISP1, OR52A1,
LARP4B, TMEM248, GCFC2, DPH7, DXO, GOLT1A, GUCA1B, PDZK1, KLF15, TBC1D16, AACS, LMCD1, TRAPPC13, CNTD1, PRCD, CDK13, CCNF, OBSL1, RTN4RL2, PPP2R5B, SLC14A2, CARD14, PLK3, CRYGS, KDM6B,
IQUB, ZMYM5, RBMX, MTA2, PPP1R13B, FAM185A, MTRF1L, SEMA6A, TMEM38A, DHX35, GJB7, TONSL, ACTR1B, LRRIQ1, APP-DT, KMT5A, TMEM108, TSPEAR, RAB7A, PDE7A, TENT5B, PCBP1, SCP2, SERPINE2, SHLD3,
SERINC2, LAMP1, ANXA7, NIPSNAP1, TMEM256, DSP, HEXIM1, LRP12

Gene list: ECHDC2
enoyl CoA hydratase domain containing 2.  (NCBI Entrez Gene Database, 55268)
